# CRCGN008_HEPG2_24H:L21

Organism: Homo sapiens
Source: Harmonizome dataset Carcinogenome Chemical Perturbation Carcinogenicity Signatures
Set type: small molecule perturbation
Association: gene-small molecule perturbation associations by differential expression of gene following small molecule perturbation
Measurement: gene expression by L1000 assay

succinic anhydride 10.05 um perturbation at 24 h in HEPG2 (Carcinogenome)

Increased expression (123):
HLA-DMA, MLLT11, INPP4B, P4HTM, PIH1D1, TBPL1, VAV3, HLA-DRA, SNAP25, CYCS, TBP, MYL3, CHN1, MAP7, SLCO4C1, RAB36, CCDC85B, CST4, ARID4B, ZNF267, WDTC1, EZR, MB, IKBKE, WDFY3,
VPS52, PAF1, NAGK, SLC17A3, CPT1B, KRT23, TIAM1, ARHGEF28, TCF20, RNF4, PRH1, TMEM176B, SDC4, VCPKMT, SPI1, PDZK1, TMEM176A, NSDHL, IMPACT, SLC22A4, DCTN4, FIG4, NR1H4, NTS, RTN2,
ZBTB18, STATH, GRAMD1C, REC8, ETNPPL, SEMA6B, MYL1, SLC27A2, CCL17, DDAH1, AP1M2, PRPF3, AHSP, AOAH, FCER2, ALCAM, NNMT, ATAD3A, MFAP2, EHHADH, WHR1, MTCL1, ALAS1, DYNLT1, SNX7,
UGCG, MYOT, MARCHF3, DDX10, TRMT1L, HSPB8, CORO1C, DIABLO, ZNRF2, MTCH1, MORN1, GJA1, MARCKS, ATP5MC1, CACNA1F, VRTN, IQCB1, TUFT1, MCM9, PACSIN1, HTN3, COXFA4L2, TBC1D3G, CSRP3, CLASRP,
SLC37A4, CHSY1, CEMIP2, SLC25A14, SCGN, OGFRL1, SMAP1, SPC25, LZTR1, ACTA1, DNAH6, KCNK5, NFATC4, LTBP1, GIN1, TCAP, PRR14, CA6, CKMT1A, MYL2, POF1B, CISH, C1QB

Decreased expression (127):
- CD320 (CD320 molecule)
- IARS2 (isoleucyl-tRNA synthetase 2, mitochondrial)
- CCNB2 (cyclin B2)
- GNAS (GNAS complex locus)
- ADI1 (acireductone dioxygenase 1)
- THAP11 (THAP domain containing 11)
- ACAA1 (acetyl-CoA acyltransferase 1)
- DNAJB1 (DnaJ heat shock protein family (Hsp40) member B1)
- PSMG1 (proteasome assembly chaperone 1)
- NRIP1 (nuclear receptor interacting protein 1)
- MRPS16 (mitochondrial ribosomal protein S16)
- COG7 (component of oligomeric golgi complex 7)
- ANKRD10 (ankyrin repeat domain 10)
- SLC35F2 (solute carrier family 35 member F2)
- DHRS7 (dehydrogenase/reductase 7)
- LDHD (lactate dehydrogenase D)
- ITGB1BP1 (integrin subunit beta 1 binding protein 1)
- RPS5 (ribosomal protein S5)
- RPLP2 (ribosomal protein lateral stalk subunit P2)
- DGAT1 (diacylglycerol O-acyltransferase 1)
- TM9SF3 (transmembrane 9 superfamily member 3)
- NELFCD (negative elongation factor complex member C/D)
- OXA1L (OXA1L mitochondrial inner membrane insertase)
- ALG9 (ALG9 alpha-1,2-mannosyltransferase)
- CRK (CRK proto-oncogene, adaptor protein)
- ZNF586 (zinc finger protein 586)
- GDE1 (glycerophosphodiester phosphodiesterase 1)
- ASAP2 (ArfGAP with SH3 domain, ankyrin repeat and PH domain 2)
- FAU (FAU ubiquitin like and ribosomal protein S30 fusion)
- UBFD1 (ubiquitin family domain containing 1)
- ICAM3 (intercellular adhesion molecule 3)
- HSPA8 (heat shock protein family A (Hsp70) member 8)
- RPL27A (ribosomal protein L27a)
- ATP6V1D (ATPase H+ transporting V1 subunit D)
- SPATS2 (spermatogenesis associated serine rich 2)
- CCNB1 (cyclin B1)
- NTAN1 (N-terminal asparagine amidase)
- S100A4 (S100 calcium binding protein A4)
- IDH1 (isocitrate dehydrogenase (NADP(+)) 1)
- B2M (beta-2-microglobulin)
- EEF1B2 (eukaryotic translation elongation factor 1 beta 2)
- RPS11 (ribosomal protein S11)
- NR2E1 (nuclear receptor subfamily 2 group E member 1)
- ACTG1 (actin gamma 1)
- PSMD2 (proteasome 26S subunit ubiquitin receptor, non-ATPase 2)
- RFC2 (replication factor C subunit 2)
- POTEF (POTE ankyrin domain family member F)
- MEPCE (methylphosphate capping enzyme)
- ENTPD5 (ectonucleoside triphosphate diphosphohydrolase 5)
- RPL38 (ribosomal protein L38)
- ASTE1 (asteroid structure-specific endonuclease 1)
- UBC (ubiquitin C)
- AOC3 (amine oxidase copper containing 3)
- BUD23 (BUD23 rRNA methyltransferase and ribosome maturation factor)
- RPL19 (ribosomal protein L19)
- RPS7 (ribosomal protein S7)
- PMS2 (PMS1 homolog 2, mismatch repair system component)
- FLCN (folliculin)
- CHCHD2 (coiled-coil-helix-coiled-coil-helix domain containing 2)
- ALKBH4 (alkB homolog 4, lysine demethylase)
- CITED1 (Cbp/p300 interacting transactivator with ED-rich tail 1)
- RPL9 (ribosomal protein L9)
- RBBP5 (RB binding protein 5, histone lysine methyltransferase complex subunit)
- TRMT2B (tRNA methyltransferase 2B)
- SRPX (sushi repeat containing protein X-linked)
- GPR20 (G protein-coupled receptor 20)
- HSPA1B (heat shock protein family A (Hsp70) member 1B)
- RPS4X (ribosomal protein S4 X-linked)
- RPS20 (ribosomal protein S20)
- PABPC1 (poly(A) binding protein cytoplasmic 1)
- PHLDA3 (pleckstrin homology like domain family A member 3)
- RNF216 (ring finger protein 216)
- BEAN1 (brain expressed associated with NEDD4 1)
- CCNG1 (cyclin G1)
- TGFB1I1 (transforming growth factor beta 1 induced transcript 1)
- ITPKA (inositol-trisphosphate 3-kinase A)
- MIDEAS (mitotic deacetylase associated SANT domain protein)
- EMC7 (ER membrane protein complex subunit 7)
- RPS24 (ribosomal protein S24)
- LEP (leptin)
- RPN2 (ribophorin II)
- NDUFA7 (NADH:ubiquinone oxidoreductase subunit A7)
- MECOM (MDS1 and EVI1 complex locus)
- RPL10A (ribosomal protein L10a)
- PDIA6 (protein disulfide isomerase family A member 6)
- RAG2 (recombination activating 2)
- GATC (glutamyl-tRNA amidotransferase subunit C)
- EIF4H (eukaryotic translation initiation factor 4H)
- RAG1 (recombination activating 1)
- TUBA1C (tubulin alpha 1c)
- TRAPPC12 (trafficking protein particle complex subunit 12)
- PAFAH2 (platelet activating factor acetylhydrolase 2)
- POLRMT (RNA polymerase mitochondrial)
- NTNG2 (netrin G2)
- TGIF2 (TGFB induced factor homeobox 2)
- IL1RAP (interleukin 1 receptor accessory protein)
- ZNF556 (zinc finger protein 556)
- OXCT1 (3-oxoacid CoA-transferase 1)
- E2F5 (E2F transcription factor 5)
- MAB21L4 (mab-21 like 4)
- CHCHD3 (coiled-coil-helix-coiled-coil-helix domain containing 3)
- RPL4 (ribosomal protein L4)
- POMGNT1 (protein O-linked mannose N-acetylglucosaminyltransferase 1 (beta 1,2-))
- ZFYVE26 (zinc finger FYVE-type containing 26)
- SEC24C (SEC24 homolog C, COPII component)
- BCAT1 (branched chain amino acid transaminase 1)
- SMARCAL1 (SNF2 related chromatin remodeling annealing helicase 1)
- RERGL (RERG like)
- ALDH1A3 (aldehyde dehydrogenase 1 family member A3)
- TCL1A (TCL1 family AKT coactivator A)
- ASPM (assembly factor for spindle microtubules)
- ATP6V1H (ATPase H+ transporting V1 subunit H)
- GTF2F1 (general transcription factor IIF subunit 1)
- ARPC1A (actin related protein 2/3 complex subunit 1A)
- RPS6KA3 (ribosomal protein S6 kinase A3)
- CORO2B (coronin 2B)
- SEM1 (SEM1 26S proteasome subunit)
- MYOC (myocilin)
- AGBL5 (AGBL carboxypeptidase 5)
- PCDH8 (protocadherin 8)
- DDHD2 (DDHD domain containing 2)
- RPL14 (ribosomal protein L14)
- RETREG3 (reticulophagy regulator family member 3)
- PPP1CB (protein phosphatase 1 catalytic subunit beta)
- AREL1 (apoptosis resistant E3 ubiquitin protein ligase 1)
- CARHSP1 (calcium regulated heat stable protein 1)
- POMZP3 (POM121 and ZP3 fusion)
